# Cell-essential genes in THP-1

Organism: Homo sapiens
Source: BioGRID ORCS
Library: Avana (CRISPRn, knockout, Cas9)
Format: Pool, negative selection
Genes scored: 17670
Analysis: CERES
Hit criterion: Score.2 (FDR) < 0.05
Study: Meyers RM (2017), PMID 29083409

To identify gene hits at an FDR < 0.05, ORCS estimated FDRs for the CERES Avana dataset using customized gold-standard positive and negative sets of genes. The custom positive set included genes essential in at least 90% of cell lines in both the CERES Avana dataset (PMID:29083409) and the 10 lines included in Bertomeu et al. (PMID:29038160). The custom negative set included genes essential in zero cell lines from one of the two datasets and in <=10% of the other dataset.

Hits (1924):
RAN, SS18L2, PSMB3, RRM2, POLR2L, RPL37, POLR2J, SNRNP200, PSMD7, SNRPB, WEE1, PAFAH1B1, YRDC, DONSON, CDC123, MASTL, BUB3, POLR2I, SARS1, PSMA3, RPL4, CDC45, RUVBL1, ATP6V0C, PCNA,
GINS2, DNAJC9, DDB1, CDK7, WDR82, SNRPF, KPNB1, RPL23, HNRNPK, SNRPD1, KIF11, EIF2S1, POLR2E, SRSF2, RPL12, TXNL4A, FARSB, UBL5, FAU, LRR1, RPAIN, ANKLE2, POLR3A, MYC, CDK1,
POLR2A, CHAF1B, LSM2, PRPF8, ESPL1, RRM1, DUT, NIP7, RPS13, TBC1D3C, SFPQ, RPS11, RPS9, PSMA6, RPL9, RPL11, MED11, PSMA1, PLK1, CDCA8, SF3A1, NUDT21, CDC16, PHF5A, DTYMK,
DBR1, BUD31, ETF1, ZMAT2, MED30, RPS20, SPC24, ATP6V1F, RPP21, PSMA2, RACK1, CDC27, SNRPA1, PRELID1, DDX56, SCAP, METTL16, COPB1, PDRG1, RFC3, RFC2, PRPF19, RPS29, DNM2, XPO1,
DNAJC17, RNGTT, ATP6V1B2, CHEK1, UTP4, POLD3, GINS1, CHMP2A, PSMD14, USP5, LTO1, ANAPC11, BUB1B, RPA1, POLE2, RBM14, CDAN1, PSMB6, RPS6, RBM22, ATP1A1, ATP6V0B, HSPE1, PRIM1, VPS25,
LUC7L3, COPS6, COPB2, CCT3, YARS1, SF3B5, PPWD1, TIMELESS, ATP6V1G1, AP2S1, RNPC3, RPLP0, KARS1, ORC6, INTS11, RACGAP1, TFRC, DTL, GEMIN5, PRPF31, TOP2A, POLR2B, SRSF3, CPSF4, SMC2,
RPS19, POLR2C, WBP11, SF3B3, CIAO3, SETDB1, PSMA7, NOP58, PFDN2, RUVBL2, AARS1, PUF60, SRSF7, DDX49, EEF2, ELOB, RSL24D1, BIRC5, PRPF38B, WDR43, POLR1C, SMU1, RPS28, HSPA5, CDC23,
RPL8, NCBP2, ATP6V1A, EMC3, SNRPD2, TINF2, TRMT112, CDC5L, ZNF830, CLNS1A, ECD, POLR3H, RAD9A, DHX37, SNU13, COPG1, RIOK1, RPS16, MTBP, NEDD1, PSMB4, CHMP6, SAP18, CHD4, RPL10A,
UBE2M, NUP93, PSMA5, CNOT3, COPA, POLE, AURKB, CDT1, RPL31, SF3B4, XRCC6, PRPF38A, TRAPPC1, SNAPC5, EIF5, EIF1AD, POLR2D, RPS24, CNIH4, VCP, TSR1, POLR3K, IMP3, NSF, PHB2,
SF1, UTP15, SLC7A6OS, SRBD1, RPL32, SAE1, EIF4A3, SNAPC2, TARS1, HNRNPH1, ESF1, CPSF1, U2AF2, MMS22L, GTF2B, RPL17, EIF3A, SNRNP25, FBL, WNK1, RPL27, INTS3, XAB2, RPL18, PELP1,
MED1, SLU7, SNAPC1, CLTC, TBC1D3H, CCT4, NRAS, SMC4, DHX15, CDK9, AIRIM, MARS1, SAP30BP, GSPT1, RPL14, NOC3L, EXOSC8, BANF1, SSU72, SNRPE, DYNLRB1, NOP56, CARS1, PAK1IP1, CDK6,
ANAPC4, ALG11, PSMA4, SPC25, TUT1, TUBB, SPOUT1, NAPA, RPL23A, RPA3, PRC1, RPL26, SUPT6H, BRF2, PSMG3, RPL38, PSMG4, IK, GTPBP4, CENPW, NUP88, SEC61A1, MAT2A, CHMP4B, CRNKL1,
TONSL, PSMB2, NXF1, ACTL6A, GPN3, RBM25, EIF3I, MYB, RPS15A, MCM7, LSM7, KIN, MED6, SMN2, PRPF6, ST20-MTHFS, GMNN, ZPR1, PTPN23, POLR2K, SF3A2, YJU2, SEC13, NEDD8, LSM8,
HSPA9, ERH, OSGEP, WDR75, PPP1R10, GPN2, EIF4A1, RBM39, TNPO3, EIF3CL, MED17, UTP20, DHX33, SMC3, TRRAP, RPL24, COPS5, PSMD3, MVK, GPN1, CDC7, PMPCB, MCM2, ELL, RPA2,
EIF3G, CPSF2, LYRM4, PGD, NOL7, NCAPG, RAD21, CFAP298, MAK16, SNW1, BUD23, SDE2, NARS1, YARS2, CTCF, CCT2, ARIH1, ATP2A2, EIF3D, RPS27A, RPAP1, GAPDH, PCBP2, IARS1, WDR77,
MIS18A, RPS14, POP5, TAF6, ROMO1, RCC1, INTS9, U2AF1, ARMC7, RPL7A, NUP85, EEF1A1, SF3A3, MED9, BORA, TRAPPC3, TBCB, CRCP, SUPT5H, DAD1, DDX24, RPL15, DYNC1H1, EIF3E, TOMM22,
ARL2, TAMM41, RABGGTA, PDCD11, RPL19, NDC80, DDX47, USP36, INTS4, SF3B1, AP2M1, RPS17, WDR74, PWP2, DDX41, VPS41, NUTF2, FCF1, NAMPT, RPL3, POLR3F, KIF23, NIFK, DHX8, PAM16,
CHMP3, HNRNPC, NOP2, DYNC1I2, HARS1, NPLOC4, POLR1A, YKT6, DHDDS, MTREX, NAA50, CKAP5, FEN1, FOXD4, RPS3, UFD1, COPS3, PRMT5, IPPK, RRN3, MED8, POLR2G, PSMD6, PSMC5, NFS1,
H3C15, GTF3A, IMP4, FBXO5, EIF2B2, CPSF3, NOP9, RPP40, TRNT1, SNRNP27, RPL35, HNRNPM, SYS1, CDC20, THOC7, MCM5, TUBB4B, ZFP69B, POLD1, TRAPPC8, RPL7, RPL13, RAE1, RPLP2, CFL1,
RBM48, USPL1, CCNA2, WDR55, PRELID3B, HAUS5, SNAPC3, GEMIN6, ZNHIT2, THOC3, RABGGTB, GRPEL1, NUS1, MCL1, RBM8A, NUP43, URI1, TXN, GUK1, H2BC11, SMARCB1, DARS1, PPP4C, SBDS, BYSL,
DDX10, SNRPG, PPP2R1A, CIAO2B, ALG2, EMC7, HINFP, PSMD11, NOP16, HAUS1, TTC27, WDR18, AHCY, INCENP, NOL10, INTS5, SCFD1, RPL18A, HMGCS1, FAM25G, ARGLU1, RMP64, QARS1, PRMT1, CHMP5,
ABCF1, NCAPD2, PSMG1, SRP54, URB1, ZNF207, NSMCE1, TUBGCP2, EIF3B, RPS8, WDR12, MBTPS1, EP300, UBTF, PSMD2, TRAPPC4, RNMT, CSE1L, SNRPD3, PSMC3, MDN1, NCBP1, WDR1, COPZ1, TPX2,
PCF11, NMD3, ADSL, TBCA, CWC22, CDCA5, SGO1, TSPYL5, CUL1, ACTB, RPL36, SRSF11, DDX54, ISCU, CDC37, RPL27A, EIF6, CACTIN, CRLS1, U2SURP, RPS3A, BMS1, SEC23B, SBNO1, RPL37A,
GMPS, NRF1, RPS18, KANSL3, UTP3, DPAGT1, STX5, GINS4, CCNH, DDX55, UBA2, CIAO1, CDC6, MIS18BP1, TRPM7, CENPK, TICRR, CHERP, COX7C, PMF1, INTS1, ISY1, NSA2, SSRP1, TRIAP1,
ZNF559, PFDN6, ALDOA, NSMCE3, MARCHF5, RFC5, EXOSC4, EFTUD2, NACA, DCTN5, PAXBP1, SEH1L, RIOK2, PSMG2, EP400, CHAF1A, TIMM10, SYMPK, GINS3, DDX23, PMPCA, GARS1, POLR3B, PRPF40A, GEMIN4,
NOP14, WARS1, ANAPC2, SF3B2, SON, PSMD1, MNAT1, CLP1, GTF2A2, HYOU1, SMG1, SLC5A3, FIS1, RBBP5, KRI1, SNRNP70, MVD, GGPS1, THOC1, CENATAC, PHB1, ARCN1, XRN2, RPL5, RRP12,
PSMC2, PSMC1, UPF2, IARS2, RSL1D1, RANGAP1, TERF2, SOD1, TOP3A, CTDP1, AURKA, RGPD6, UFM1, TBCD, POLR2F, TAF7, NOP10, POLR2H, MCM6, SNRPB2, TCP1, DHX16, SRSF1, USP8, NLE1,
ZBTB11, DHFR, BRIX1, TUBG1, TBCC, RBMXL1, SPI1, SUPT16H, PSMD4, CAPZB, HUS1, GTF2E1, EIF3M, MED22, WDR70, TRA2B, TKT, EIF3F, CHORDC1, EXOSC6, VIRMA, PSMC6, SNAPC4, SNRPC, MED4,
HIRA, HMGCR, TRAPPC5, AHCYL1, FGF10, TANGO6, ICE1, KAT8, MED7, WDHD1, ZC3H8, TSG101, NAT10, RPS25, NAE1, RBM28, TRAIP, BRD4, RBM17, POTEG, COPS8, WDR7, MEF2D, CPSF6, ANAPC5,
RPLP1, SCD, NOC4L, GPS1, GET3, TARDBP, MRPL33, RPP30, UBAP1, AFG2B, NOB1, VPS33A, ACTR2, CBFB, HEATR1, PKMYT1, PPP1R2, COPS4, NOTCH2NLA, MED18, VPS28, MCM3AP, TAF1C, FBXW11, MED21,
KANSL2, AFG2A, GTF2H4, FAM86B1, RNF4, NUF2, CCDC86, EXOSC2, SNRNP35, TFIP11, EIF2B4, AQR, MPHOSPH10, SNIP1, TMED2, WDR5, LETM1, ZNF574, MED28, UBE2N, CSNK2B, POLR1F, MCM4, MARS2, PFN1,
DIS3, UROD, RPL28, CCND3, RAB7A, ACTR8, PCID2, RPN1, GBF1, NFYC, RBM19, AHCTF1, COG3, DHPS, POLR3E, NCAPD3, ANAPC15, TRAPPC11, FNTB, PHAX, NVL, SACM1L, UBA3, CCT8, VHL,
ECT2, TIMM13, PCBP1, PPP2CA, EIF4E, KIF18A, CCT5, GPX4, RPS23, MEPCE, VMA12, AAMP, RPL6, RPS15, GNL2, IRF8, PLA2G10, EIF5A, ST20, LARS1, NPAT, ATP6V1E1, MTOR, PSMB1, ILF3,
TP53RK, SART1, SUPV3L1, ZC3H18, SRP14, RPAP2, SFSWAP, DNAJC11, SDHD, MRTO4, TTC1, ADIPOR2, PPP1R11, ATP6V1D, CIAPIN1, CCDC59, HAUS6, SMARCE1, RPS12, GRWD1, ABT1, RBBP6, PLRG1, RPL17-C18orf32, FTSJ3,
MRGBP, VPS18, PRPF4, NDC1, POLR1B, PPAN, PAF1, UPF1, RBBP8, DDX27, MKNK1, EXOSC5, MRPS23, LSM3, FIP1L1, HSPD1, THOC5, EMC1, CENPN, RAD17, PABPN1, INTS7, MRPL21, NOL9, MED26,
METTL3, CEBPZ, SEM1, CTNNBL1, LSG1, H2AC20, PSMD12, NUP205, 729574, TOMM20, EMC6, CTR9, COA5, MMS19, HAUS3, RRS1, SRFBP1, SPCS2, CCT6A, SYF2, SLC33A1, GTF2F2, HSPE1-MOB4, CHCHD4, NUP160,
TOMM40, DDX42, ICE2, H2BC13, PET117, NCAPG2, BRF1, CYCS, SPDL1, DSN1, MED24, ATRIP, ATR, SHQ1, CENPH, TEX10, IPO7, UTP18, EPN3, RPS5, CCDC174, TUBGCP3, PCYT1A, SMC5, RRP7A,
DMAP1, ZMAT5, CINP, H2BC6, CSTF3, KRR1, ENO1, UBE2I, HGS, ELAC2, XRCC5, METTL14, PSMD8, OR1J1, FARS2, UQCRFS1, SART3, MRPL57, SUGP1, CWF19L2, DDX20, AFG3L2, EIF4G1, COX5B, MYBL2,
NUP153, SNRNP48, MYH9, CEPT1, VARS1, BAP1, UTP23, RPS2, FARSA, CFLAR, PDE4DIP, TMA16, PKM, DDX18, PPARGC1B, OGDH, SKA3, SMNDC1, NUP155, DDX51, PPAT, NRDE2, NAA25, TIPIN, DCTN6,
TUBGCP4, SPCS3, NUP133, BCLAF1, PPP6C, TOPBP1, GGTLC2, TMED7, IPO13, ZNG1B, EXOSC10, MRPS18B, MFAP1, IRF2BP2, ERCC2, UBE2L3, PEX6, EMC4, TPR, LONP1, COX10, ZNF254, GOSR2, ACTR6, MLST8,
NUP107, EIF2B3, NFYB, MAU2, MIS12, FAF2, RPAP3, VPS13D, CTDNEP1, PPP1R12A, GTF2H1, WAC, ZNF442, IPO11, KAT5, EBNA1BP2, RBX1, PES1, EPRS1, CMTR1, UBE2D3, WDR24, HAMP, SEC61G, NHP2,
POLA2, MYBBP1A, MED19, EXOSC7, POLD2, TBL3, CUL2, NUP62, COPE, ZNF492, IFITM3, PSMD13, SRP68, PPP1CB, PPA1, H2AC13, TIMM23, INTS2, ZBTB35, ANAPC1, TIMM44, NBPF11, TBC1D3B, LRPPRC, NAA20,
ILF2, OR2T3, NOL6, PYROXD1, CDIPT, POLR1H, GOLGA6A, RBBP4, YTHDC1, UMPS, TUBA1B, UBR4, LTV1, COX4I1, OR2A1, NDE1, ERCC3, RPF1, VMA22, PPP4R2, MAD2L1, KRABD5, RPTOR, SIN3A, ABCE1,
MED31, TXNL4B, WASHC3, NUBP1, NDUFAB1, GET1, TMX2, IFT70A, PDCD2, HNRNPU, ORC1, HARS2, SRP72, PI4KA, SF3B6, ZFP69, JAZF1, NUMA1, HDAC3, USP37, PDPK1, CDC73, TTI1, RPL34, PGAM1,
RPP14, LSM6, H2BC4, CHMP7, RBAK-RBAKDN, CENPT, MIOS, CFDP1, NUP214, WDR3, CAP1, UBC, CDK2, SRRT, PRPF3, RNF40, MRPL10, NBPF3, MRPS16, DLST, EXOC2, MRPL12, TOP1, DCTN2, GJA3,
ALG14, ARHGAP11A, UQCRC2, SEC61B, DNAAF10, CDK11A, SRSF10, RTCB, CSTF1, PPP1R8, MOG, ALYREF, COX17, DDX6, YBX1, GNB1L, CFD, NOP53, MAGOH, TUBB8, POLR3C, STRN, BANP, AKIRIN2, RPSA,
LIG1, CNOT2, ARHGAP11B, MCM3, POT1, NPIPA1, NUP98, PFDN1, RMI1, PGS1, HNRNPA2B1, PRP4K, ZNF382, TSC2, LSM4, ZNF676, GAK, MAD2L2, BUD13, MRPS11, ISCA2, RPF2, UTP11, MRPL4, SRRM1,
HNRNPL, ZEB2, CHCHD1, MED10, ABCG1, OTOP1, ZNHIT3, NOL11, EIF2B5, NUDCD3, NDUFS5, OIP5, TICAM2, NOL12, RTF1, CEBPA, HAUS4, EIF2B1, KCMF1, SUPT4H1, MCRS1, NUP54, TAF5, RFC4, MRPS6,
CNEP1R1, PTPA, UBE2J2, CMPK1, ELOVL1, DDX19A, NELFB, SDHC, RRP1, NUDC, CEP55, DNAJA3, DLG1, YAE1, FPGS, ESS2, PELO, SREBF1, MRPS26, COQ4, CWC27, DR1, THAP11, GFER, MRPS35,
VARS2, RNF20, FMC1-LUC7L2, TTK, BUB1, MICOS10, YPEL5, SPTSSA, RPN2, NUDT4, CEP192, H2AC18, ZNF335, RARS2, GTF2H2C, NCAPH2, MRPS22, TWNK, NUCLEOLIN, GTF3C1, OR2M3, EEF1G, RNASEK, GNL3, EXOC4,
ZC3H13, CEP131, GMPPB, ZNF14, STK11, TSEN54, MRPS21, WDR46, NRBP1, PEX1, MRPS7, SMG5, DDX5, MTPAP, MRPS24, SKP2, UQCRH, PNPT1, RAB18, ZNF684, BOP1, MRPL14, DDX11, SGF29, ASB4,
TDP2, FECH, ISG20L2, KNTC1, TMED8, UQCRC1, POLR3D, RNF8, NPEPPS, PTMA, HAUS8, DIMT1, NUCB1, WDR25, COX19, UBA52, GTF2E2, SAMD4B, PSME1, HECTD1, AMD1, CDC40, TMED10, ZNF763, ARGFX,
NMNAT1, COX5A, COPS2, RNPS1, DDX46, EXOSC3, ATP6V1H, CYC1, CTC1, BDP1, NOL8, CAD, DDX52, SDHB, EIF3H, PEX26, SPRING1, TTC5, VPS51, THG1L, SURF6, OR7D4, KANSL1, PNN, MST1,
RTF2, UBA5, RHOA, PRPF18, RBM15, CCNB1, PPIL2, OR5K2, ALG1, EIF5B, MOCS3, ZNHIT6, ATF7IP, YEATS4, UTP6, ZCCHC9, LSM5, SRCAP, PREB, SKP1, SETD1A, ZRANB2, INTS13, PAICS, NAA35,
NOM1, CTPS1, CNOT9, RPS27, ACTR10, DDOST, MRPS9, CYB5B, LRRC37A3, NAA15, NBPF15, SNF8, MZT1, NCAPH, MRPL45, GTF2A1, NUBP2, TMEM258, RAD52, H2AC4, PWP1, SMC6, PSTK, MRPS5, TGS1,
RAD1, SLC39A7, VPS16, COX11, NOPCHAP1, CNOT1, POLR1E, FAM32A, TSFM, MRPL49, MRPS14, DNM1L, RTEL1, NBEAL1, NHLRC2, OR10Z1, ZNF407, LCE1C, DBF4, RAD51, RBM33, CCNK, RPS19BP1, MRPS25, GSTT2B,
XPO5, MRPS31, ZFP36L2, PSMC4, PTBP1, TFDP1, GOLGA8K, LAMTOR3, EEF2KMT, TPRKB, KATNB1, DCTN3, NAF1, ADAR, CCAR1, EEF1E1, SINHCAF, PTCD3, SMARCA5, OR7A10, GOT2, TTI2, SULT1E1, KLC2, ZCRB1,
PRDM10, TELO2, NPIPA5, OR8D1, SCO1, KMT2A, ASPM, DDX21, NFRKB, AATF, MARCHF6, HJURP, H2AC6, TPI1, SLC25A26, TSEN34, RPL36AL, SNUPN, TPT1, MED29, KNL1, MIMS1, NDUFA2, EXO5, E4F1,
FBXO7, H2BC18, NIPBL, MRPL27, IFITM2, DIDO1, MED25, DHX36, FASTKD5, RPP38, SNRNP40, ABHD13, ANLN, C9orf78, MED20, RFT1, ARPC4, GTF3C2, RPS7, THAP12, STRAP, KIF14, SKA1, NOC2L, RUMY2,
SLC7A1, MRPL43, SEC31A, ALAS1, COX15, PDCL, ORC4, GFM1, CDCA3, SPDYE1, RPL30, SENP6, MRPL35, LCMT1, COX6C, PPHLN1, SIVA1, BCCIP, SEPHS2, SLC35B1, MRPL32, ZFP90, DDX59, DDRGK1, BCS1L,
H2AC12, INS, EIF4G2, PPP1R7, RARS1, H2BC14, INTS8, NDUFB8, PFAS, HNRNPCL1, NSL1, UFL1, RPS21, SUGT1, UTP25, NKAPD1, KRTAP5-7, BCL2, PFDN5, RAF1, MSTO1, MRPS27, TUBGCP5, TARS2, OR4F4,
LSM11, CDS2, EIF4B, RRP15, SRSF6, AGAP5, MRPL16, MRPL38, TAF1B, SAMM50, LIN54, CLSPN, DYNLL1, SRP19, LINC03124, DEK, KTI12, PRORP, SYT1, MBD1, UQCRB, COA7, MRPL39, GEMIN7, MRPS12,
MRPL41, GTF3C6, DNAJC8, BRPF1, OR2A25, METTL1, ETFB, RUNX2, ACIN1, GTF2H3, ZFC3H1, MED27, HYI, MRPL53, ORC5, GFPT1, GFI1, RHEB, TADA3, LSM12, SETD5, SASS6, HMGN2, EXOSC9, RCL1,
GLRX5, SRPRA, PPM1E, GTF2H2, H3C13, CENPA, PDCD6, BET1, YEATS2, EXOSC1, CDC26, RANBP2, UBXN4, NBAS, RBM42, SKIC8, ZW10, COG4, TAS2R10, PTCD1, NDUFB10, EIF1, GNG5, AGAP6, FLII,
ACSL3, TPP2, PI4KB, GALP, ZNF816-ZNF321P, EARS2, NDUFA6, NDOR1, ZNF687, PEX5, CUL3, CFAP20, YJU2B, FDXR, GLE1, INTS14, EDC4, PPP1R15B, ATL2, ATP6V0D1, DCTN1, ATP5MF, STX18, WDR33, THOC6,
EWSR1, KRTAP4-2, CXXC1, TLN1, CD2BP2, PLK4, SPATA31A6, GART, MRPL34, POLRMT, CHTF8, ZSCAN20, SMARCD2, DHODH, EFL1, AK6, SEC16A, H2AC14, RESF1, SLC38A2, TRMT10C, PPT1, ZNF638, SEC63, CLPB,
RICTOR, TFAM, THAP1, TAF8, TSEN2, SRPRB, PSMB7, HYPK, CEP85, H2BC15, TUBA1C, RPE, NELFA, GAR1, ZNHIT1, ELP6, PPIA, LIAS, RNF14, SUCO, PFDN4, ANKRD20A2P, LPA, DDX17, H2AZ1,
MTRNR2L8, ANKRD36, TRPV3, PEDS1-UBE2V1, KIF18B, EIF2S2, DDX39B, CENPC, OSTC, ZNF506, OR7A17, MFN2, UBE2G2, HSPA13, CCNF, WASHC4, EMC2, TACC3, PSMB5, GTF2F1, TRMT5, MRPS10, LARS2, USP7, PNKP,
GLMN, DRG1, PMM2, RIF1, TUBGCP6, P3H1, CERS2, PPME1, WSB1, PDE12, VPS29, STN1, KRAS, PAXIP1, OR2T5, SDHA, BRCA1, GON4L, KPNA6, PIK3CD, TAF2, BARD1, ATP5F1D, CIT, TTF2,
PPIL4, ARPC3, PTTG1, ELP5, NDUFB4, MRPL18, CTU2, TFB2M, PTPMT1, DPH3, GSTM4, COX16, TRIM24, MCM10, DHX38, PPIAL4G, EIF5AL1, SETD2, ACOX1, TTC4, ZNF317, WDR4, NDUFB6, UBE2H, SP1,
ATP5F1B, TRIM33, MGAT1, SDC1, NFATC2IP, TM2D2, TCOF1, MRPL36, ZMYND8, CORO7-PAM16, SCAF1, MFSD2A, NUP35, EXOC3, VPS37A, BLM, BTF3L4, DRAP1, LAMTOR2, EXOC5, BPTF, ZNF606, TSLIG1, NDUFB3, PRAMEF6,
KCTD10, GRB2, STON1-GTF2A1L, RHOQ, RPL7L1, ARID1A, HSD17B12, BOLA2, COA3, URB2, OR2A4, HASPIN, POM121C, MBD3L2, FBXO28, SARNP, ALG1L1P, ARL4D, LRRC37B, ATF4, EPC2, GLRX3, RPIA, MRPL51, RAC3,
DNTTIP2, STIMATE-MUSTN1, ZNF253, PPP1CA, OR4K1, ACO2, ADSS2, RINT1, RCC1L, ELOA3BP, CAMLG, CAND1, GTF3C4, CHTOP, ATP5ME, USP17L5, NOLC1, ELAVL1, URM1, MRPL15, TIMM9, ORC3, ZMPSTE24, REV3L, NSMCE2,
SRRM2, ZNF680, PEX10, NUP50, WTAP, VMP1, GTF3C5, SDHAF1, SDAD1, PREX1, PISD, KDM2A, GGNBP2, NDUFS1, YME1L1, PPIH, DAXX, CCT7, PEX14, CLASRP, RNH1, ARID2, MAPK6, C19orf53, VCPIP1,
HAPSTR1, ABHD11, TYMS, LPCAT3, MRPS34, LAMTOR4, NDUFS2, BCL2L1, ELP3, ATP5F1C, DPH6, OR4N2, ATP5F1E, H3-3A, RTRAF, MRPL40, TMEM41A, ZNG1C, POP7, DLGAP5, EIF3L, CHMP1A, DFFB, PRPF39, HPCAL4,
UQCR10, COG6, ZNF468, POTEI, RPS10, LSM10, GOLGA7, MTG2, PEX13, ADAT2, CS, KRT10, ZNF629, CBX1, DNM1, CYP2A13, ARF6, MTF1, SDHAF2, LST1, AMFR, ASF1B, OR1D2, PCED1B, ZNF284,
DAP3, TRIP12, ABCB10, PEX2, STT3B, TEN1, POGZ, OR2T4, ELP1, CRAMP1, MAPKAP1, RAB11A, COQ2, RXRA, PPP2R3C, ACTR1B, PSG8, TASOR, CENPE, E2F6, KPNA2, FAM133B, DLD, UBR5

Cells: THP-1 (Monocytic Leukemia Cell Line)
Setup: Timecourse, 21 Days
Phenotype: cell proliferation
